Gene list: BRD-K29395450_PIK-93_SKBR3_3_h_10_um
Species: Homo sapiens
Database: Harmonizome dataset LINCS L1000 CMAP Signatures of Differentially Expressed Genes for Small Molecules
Set type: small molecule perturbation
Association: gene-small molecule associations by differential expression of gene following small molecule perturbation
Measurement: gene expression by L1000 assay

Increased expression (49):
- KDM3A (lysine demethylase 3A)
- WSB1 (WD repeat and SOCS box containing 1)
- BNIP3L (BCL2 interacting protein 3 like)
- CADM1 (cell adhesion molecule 1)
- SRD5A1 (steroid 5 alpha-reductase 1)
- DSP (desmoplakin)
- LYPD1 (LY6/PLAUR domain containing 1)
- ZNF451 (zinc finger protein 451)
- STX1A (syntaxin 1A)
- PEG10 (paternally expressed 10)
- ZKSCAN1 (zinc finger with KRAB and SCAN domains 1)
- KIF20A (kinesin family member 20A)
- GARRE1 (granule associated Rac and RHOG effector 1)
- TNS3 (tensin 3)
- BZW2 (basic leucine zipper and W2 domains 2)
- CPD (carboxypeptidase D)
- NOTCH2NLA (notch 2 N-terminal like A)
- GCLC (glutamate-cysteine ligase catalytic subunit)
- 1060P11.3
- STC2 (stanniocalcin 2)
- PLAGL1 (PLAG1 like zinc finger 1)
- CROCCP2 (CROCC pseudogene 2)
- SEMA3C (semaphorin 3C)
- SCYL3 (SCY1 like pseudokinase 3)
- N4BP2L2 (NEDD4 binding protein 2 like 2)
- HBP1 (HMG-box transcription factor 1)
- TXNIP (thioredoxin interacting protein)
- SORL1 (sortilin related receptor 1)
- ARID5B (AT-rich interaction domain 5B)
- NPIPB3 (nuclear pore complex interacting protein family member B3)
- MAGEA3 (MAGE family member A3)
- UGCG (UDP-glucose ceramide glucosyltransferase)
- CDKN1B (cyclin dependent kinase inhibitor 1B)
- KAT6B (lysine acetyltransferase 6B)
- CCNG2 (cyclin G2)
- SGCE (sarcoglycan epsilon)
- IRF7 (interferon regulatory factor 7)
- TRA2A (transformer 2 alpha homolog)
- MAGEA6 (MAGE family member A6)
- GRB7 (growth factor receptor bound protein 7)
- ATP8B1 (ATPase phospholipid transporting 8B1)
- EPHB2 (EPH receptor B2)
- AUTS2 (activator of transcription and developmental regulator AUTS2)
- HERPUD1 (homocysteine inducible ER protein with ubiquitin like domain 1)
- TSC22D3 (TSC22 domain family member 3)
- DENND2D (DENN domain containing 2D)
- RPS4Y1 (ribosomal protein S4 Y-linked 1)
- GPRC5A (G protein-coupled receptor class C group 5 member A)
- PACSIN2 (protein kinase C and casein kinase substrate in neurons 2)

Decreased expression (33):
PLN, IL32, CCND2, ADH1B, CCND1, AKR1C3, MID1IP1, FLNA, INSIG1, COX7C, CAV2, RARRES2, MEIS1, PRKCB, TIMP1, GAS1, RGCC, COL15A1, AKR1C2, ECM2, EGR2, FTH1, AKR1C1, LY96, HBB,
TAX1BP3, DHCR7, ZYX, ZFP36L1, ASPN, FABP4, MAOB, ASNS
